Sinomenine_Hs 766T
Homo sapiens, Harmonizome dataset Tahoe Therapeutics Tahoe 100M Perturbation Atlas

Sinomenine perturbation in Hs 766T cell line (Tahoe Therapeutics)

Set type: drug perturbation
Association: gene-drug perturbation associations by differential expression of gene following drug perturbation
Measurement: gene expression by RNA-seq

Increased expression (100):
LMO7, INTS6, HERC4, PDLIM5, TRIO, ANXA1, PDE4D, HIVEP2, FNDC3B, MTSS1, RAI14, JMJD1C, MBNL2, DST, HMGA2, PTK2, ALCAM, GBE1, ZSWIM6, EFNA5, KCNMA1, ABL2, BCAR3, DSCAM, AHNAK,
SLC5A3, NFATC2, RASAL2, AKAP13, ATP2B4, RNF217, ANO1, OXSR1, ABTB2, ESYT2, RABGAP1L, TSC22D1, AGAP1, PSD3, TTC3, PLS3, ZCCHC7, KLF5, DYRK1A, ARIH1, EPS8, EXT1, UBR5, HLA-E, SQLE,
UBC, MACF1, ASPH, TBC1D8, CTBP2, IARS1, PEAK1, TOP1, DIAPH1, DPM1, TXNIP, HIVEP1, SIK3, RNF145, SLCO1B3-SLCO1B7, HSPH1, CDK6, RABGEF1, LYST, SQSTM1, ASH1L, MKLN1, FMNL2, ASAP1, TAF1D,
SND1, IRAK2, PACS1, ERRFI1, NEDD4L, EEF1A1, BARX2, SEMA3C, HSPA8, NRIP1, TMOD3, MTDH, COPA, FAF1, RPL8, UBAP2, STAU1, CDK13, ELL2, FBXO11, PICALM, GOLGB1, PABPC1, KDM4C, YAP1

Decreased expression (100):
- NDRG1 (N-myc downstream regulated 1)
- FLNB (filamin B)
- IL1RAPL1 (interleukin 1 receptor accessory protein like 1)
- FOXO1 (forkhead box O1)
- RIN2 (Ras and Rab interactor 2)
- CEMIP (cell migration inducing hyaluronidase 1)
- PHLDB2 (pleckstrin homology like domain family B member 2)
- BCL2L1 (BCL2 like 1)
- HSD17B2 (hydroxysteroid 17-beta dehydrogenase 2)
- PLAT (plasminogen activator, tissue type)
- PODXL (podocalyxin like)
- SULF1 (sulfatase 1)
- ITGA6 (integrin subunit alpha 6)
- KIAA1217 (KIAA1217)
- OSMR (oncostatin M receptor)
- FOSL1 (FOS like 1, AP-1 transcription factor subunit)
- NRG1 (neuregulin 1)
- NAMPT (nicotinamide phosphoribosyltransferase)
- TMSB10 (thymosin beta 10)
- PRELID2 (PRELI domain containing 2)
- ITGA3 (integrin subunit alpha 3)
- DHRS3 (dehydrogenase/reductase 3)
- CTNND1 (catenin delta 1)
- ITGA2 (integrin subunit alpha 2)
- TNFRSF10D (TNF receptor superfamily member 10d)
- EGR1 (early growth response 1)
- BLCAP (BLCAP apoptosis inducing factor)
- LOC112694756 (uncharaterized LOC112694756)
- ID1 (inhibitor of DNA binding 1)
- HSPG2 (heparan sulfate proteoglycan 2)
- ENO1 (enolase 1)
- EPHA2 (EPH receptor A2)
- TIMP3 (TIMP metallopeptidase inhibitor 3)
- NEK7 (NIMA related kinase 7)
- EMP1 (epithelial membrane protein 1)
- SEMA4B (semaphorin 4B)
- CD99 (CD99 molecule (Xg blood group))
- SYNJ2 (synaptojanin 2)
- ZNFX1 (zinc finger NFX1-type containing 1)
- EFHD2 (EF-hand domain family member D2)
- B4GALT5 (beta-1,4-galactosyltransferase 5)
- LAMA5 (laminin subunit alpha 5)
- TOP2A (DNA topoisomerase II alpha)
- SAMD9 (sterile alpha motif domain containing 9)
- ETS1 (ETS proto-oncogene 1, transcription factor)
- KIAA0040 (KIAA0040)
- KLF7 (KLF transcription factor 7)
- LDLR (low density lipoprotein receptor)
- PTPN13 (protein tyrosine phosphatase non-receptor type 13)
- ERC2 (ELKS/RAB6-interacting/CAST family member 2)
- TPM4 (tropomyosin 4)
- IGFBP4 (insulin like growth factor binding protein 4)
- SLCO4A1 (solute carrier organic anion transporter family member 4A1)
- IFITM1 (interferon induced transmembrane protein 1)
- ZC3HAV1 (zinc finger CCCH-type containing, antiviral 1)
- EHF (ETS homologous factor)
- ANKRD33B (ankyrin repeat domain 33B)
- BMAL2 (basic helix-loop-helix ARNT like 2)
- SOX13 (SRY-box transcription factor 13)
- FSCN1 (fascin actin-bundling protein 1)
- TINAGL1 (tubulointerstitial nephritis antigen like 1)
- SLC6A6 (solute carrier family 6 member 6)
- CD59 (CD59 molecule (CD59 blood group))
- IFI6 (interferon alpha inducible protein 6)
- TMSB4X (thymosin beta 4 X-linked)
- DPYD (dihydropyrimidine dehydrogenase)
- CAV1 (caveolin 1)
- ANXA11 (annexin A11)
- ACTN4 (actinin alpha 4)
- ARPC2 (actin related protein 2/3 complex subunit 2)
- C4BPB (complement component 4 binding protein beta)
- IFI16 (interferon gamma inducible protein 16)
- SLC45A4 (solute carrier family 45 member 4)
- CUL4B (cullin 4B)
- CAPN2 (calpain 2)
- S100A6 (S100 calcium binding protein A6)
- DDX60L (DExD/H-box 60 like)
- TNS4 (tensin 4)
- DCUN1D3 (defective in cullin neddylation 1 domain containing 3)
- CENPF (centromere protein F)
- RPS21 (ribosomal protein S21)
- LUZP1 (leucine zipper protein 1)
- FLNA (filamin A)
- NIBAN2 (niban apoptosis regulator 2)
- ALDH3A1 (aldehyde dehydrogenase 3 family member A1)
- LMNA (lamin A/C)
- GNAS (GNAS complex locus)
- CAPZA1 (capping actin protein of muscle Z-line subunit alpha 1)
- HYCC2 (hyccin PI4KA lipid kinase complex subunit 2)
- NLRP1 (NLR family pyrin domain containing 1)
- NPC1 (NPC intracellular cholesterol transporter 1)
- PHLDA1 (pleckstrin homology like domain family A member 1)
- MYL12B (myosin light chain 12B)
- DCBLD2 (discoidin, CUB and LCCL domain containing 2)
- GPRC5A (G protein-coupled receptor class C group 5 member A)
- FOXP1 (forkhead box P1)
- ARHGAP29 (Rho GTPase activating protein 29)
- PLEC (plectin)
- NECTIN1 (nectin cell adhesion molecule 1)
- CD44 (CD44 molecule (IN blood group))
